GSE157594 0 V 7 NICOTINAMIDE MOUSE
Mus musculus, Enrichr library RummaGEO DrugPerturbations 2025

Study: GSE157594
Set type: genes differentially expressed after treatment with a drug or compound
Resource: https://rummageo.com/

Up-regulated or higher (1201):
2900026A02Rik, A1cf, Aadac, Aars1, Abca1, Abcb11, Abcb6, Abcc3, Abcc6, Abcg5, Abhd15, Ablim3, Acaa1a, Acaa2, Acad11, Acadvl, Acbd5, Ackr5, Acot7, Acox1, Acox2, Acp1, Acp5, Acsf2, Acsl1,
Acsl5, Acsm1, Actr6, Adam23, Adamts13, ADH1C, Adh4, Adh5, Adh7, Adi1, Adipor2, Adk, Adra1b, Adrm1, Adss1, Afm, Afmid, Agfg2, Agmat, Agmo, Agpat2, Agt, Agxt, Ahctf1, Ahcy,
Ahr, Ahsg, Ak2, Ak3, Akap1, Akr1d1, Akt2, Alb, Alcam, Aldh1b1, Aldh1l1, Aldh2, Aldh7a1, Als2, Ambp, Amdhd1, Amfr, Amigo2, Ampd1, Ang, Angptl3, Angptl6, Antxr2, Anxa6, Aox1,
Ap3m1, Apcs, Apex1, Apoa1, Apoa2, Apoa5, Apob, Apobec1, Apoc1, Apoc2, Apoc3, Apoc4, Apoe, Apof, Apoh, Apom, Aqp8, Aqp9, Arap1, Arf5, Arfgap2, Arhgap35, Arhgef19, Arhgef26, Arhgef37,
Arl4a, Arl5a, Arl5b, Arrdc3, Arsa, Asgr2, Asic5, Asl, Aspg, Aspscr1, Tat, Atf4, Atf5, Atf6, Atg101, Atg5, Atl2, Atl3, Atoh8, Atp11c, Atp13a3, Atp7b, Atp8b1, Avpi1, Avpr1a,
Azgp1, B2m, B3gat3, B4galnt1, Baat, Bbox1, Bche, Bckdhb, Bet1, Bfar, Bhmt, Bhmt2, Blvrb, Bmp1, Bmp10, Bmp5, Bnip3, Bst2, C1rl, C2cd2, C6, C8a, C8b, C8g, Ca1,
Ca5a, Ca8, Cables2, Cadm3, Cald1, Caln1, Calu, Camk1d, Cant1, Cpb2, Card6, Carhsp1, Ca3, Cars1, Casp7, Cbr1, Cbs, Ccdc25, Cd1d1, Cd207, Cd302, Cd47, Cd5l, Cdc34, Cdc42ep4, Cdc50b,
Cdh2, Cdk17, Cdo1, Cdv3, Cebpa, Cebpb, Cebpe, Cebpg, Cecr2, Cep85l, Cept1, Cers2, CES3, Cfb, Cfh, Cfi, Cfp, Chchd10, Chn2, Chp1, Chsy3, Cideb, Cimap1b, Cimip3, Clcn2,
Cldn1, Cldn14, Cldn3, Clec1b, Clec4f, Clec4g, Clpx, Clu, Cluh, Cmtm8, Cnbp, Cnmd, Col18a1, Colec10, Colec11, Colec12, Colgalt1, Comt, Copz1, Coq8a, Cp, Cpeb2, Cped1, Cpn2, Cps1,
Creb3l3, Creg1, Crem, Crip2, Crot, Cry1, Crygn, Csk, Csrp3, Scp2, Cth, Ctif, Ctsc, Ctsh, Ctsl, Ctso, Ctsz, Cul4a, Cxadr, Cxcl12, Cyb5a, Cyb5r3, Cpn1, CYP21A2, Cyp26a1,
Cyp27a1, Cyp2e1, CYP2F1, Cyp2r1, Cyp2u1, Cyp39a1, Cyp4v3, Cyp7a1, Cyp7b1, Cyp8b1, Dcaf10, Dcaf11, Dcn, Dctpp1, Dcun1d1, Ddi2, Ddt, Ddx28, Decr2, Dennd2b, Dennd4a, Dennd5b, Depp1, Deptor, Derl1,
Derl2, Desi1, Dgat2, Dgcr2, Dhcr24, Dhcr7, Dhdh, Dhx58, Diaph1, Dio1, Dipk2a, Dmgdh, Dnajb2, Dnajb4, Dnajc22, Dnajc25, Dnajc3, Dnase1l3, Dnase2b, Dop1b, Gpt, Dpagt1, Dpp9, Dpy19l1, Dpyd, Dpys,
Dsc2, Dsg2, Dtx3l, Dusp16, E2f8, Ebp, Ebpl, Ece1, Echdc3, Echs1, Eci2, Ecm1, Edem1, Edem2, Edf1, Eef1a1, Eef1b2, Eef2, Eepd1, Efhd2, Egfr, Egln2, Ehd3, Lbp, Ei24,
Eif2s2, Eif4ebp1, Eif4ebp2, Eif4ebp3, Eif4g1, Elk4, Ell, Ell2, Elovl2, Elovl5, Emg1, Endog, Enho, Epb41l4b, Epha1, Ephx1, Ephx2, Eppk1, Eprs1, Erap1, Erg28, Ern1, Errfi1, Esrp2, Etfa,
Etfb, Etfbkmt, Etfdh, Etnk2, Etnppl, Eva1a, Evi5, F10, F12, F13b, F7, F9, Faah, Fabp2, Fads1, Fads2, Fads6, Fah, Fam114a1, Fam20a, Fam234b, Fam47e, Fas, Fau, Fbxo21,
Fbxo31, Fbxo34, Fdft1, Fdps, Fdx1, Fermt2, Fetub, Fga, Fgb, Fgd6, Fgf21, Fgg, Fgl1, Fhip2a, Fkbp8, Flt4, Fmo5, Fn1, Fndc4, Foxa1, Foxa2, Foxa3, Foxn3, Foxp2, Fpgs,
Fpr1, Ftcd, FTL, Furin, Fxyd1, Gabbr2, Gamt, Gata4, Gata6, Gc, Gcat, Gcdh, Gcgr, Gch1, Gchfr, Gdap2, Gdf2, Gemin2, Gfer, Gfra1, Ggnbp2, Gimd1, Gjb1, Gjb2, Glce,
Glo1, Glt1d1, Gltpd2, Glud1, Gna12, Gne, Gnmt, Gnpnat1, Golim4, Gorasp2, Got1, Got2, Gpam, Gpat4, Gpld1, Gpr155, Gprin3, Gpt2, Gpx1, Gramd1c, Grb14, Grm8, Grn, Gsdmd, Gstk1,
Gsto1, Gstt1, Gstz1, Gucd1, Gys2, H6pd, Haao, Habp4, Hacd3, Hacl1, Hadha, Hagh, Hal, Hamp, Hand2, Hao1, Hapln4, Hbs1l, Hc, Hdac11, Hdlbp, Hebp1, Heca, Helz2, Hfe,
Hgd, Hgfac, Hgsnat, Hhex, Hjurp, Hjv, Hmgcl, Hmgcr, Hmgcs2, Hnmt, Homer2, Hopx, Hp, Hpd, Hpgd, Hpn, Hpx, Hsd11b1, Hsd17b10, Hsd17b12, Hsd17b13, Hsd17b2, Hsd17b4, Hsd17b6, Hsd17b8,
Hsd3b7, Hsf2, Hsf4, Hspb8, Htatip2, Dap, Ibtk, Idh1, Ido2, Ier2, Iffo2, IFI27L2, Ifi35, Ifih1, Ifnar2, Igf1, Igfals, Igfbp1, Igfbp2, Igfbp4, Ikbke, Ikbkg, Il17rc, Il18, Il1r1,
Il1rap, Il4ra, Il6ra, Ilrun, Immp1l, Immp2l, Impdh2, Inca1, Inf2, Inhbc, Inpp4a, Insc, Insig1, Insig2, Insr, Ints5, Iqgap2, Irf1, Irf2, Irf2bp2, Irf7, Irf9, Itih1, Itih2, Itih3,
Itih4, Josd1, Junb, Kalrn, Kank2, Kat2b, Kcnab2, Kcnn2, Kdelr2, Keap1, Kif1b, Kif1c, Klb, Klf15, Klhl21, Klkb1, Kmo, Kng1, Kpna1, Kpna2, Krt18, Krt8, Kyat1, Kyat3, Kynu,
Larp1, Larp1b, Lcat, Ldah, Ldlr, Ldlrap1, Lect2, Lgals9, Lhpp, Lhx2, Lhx6, Lifr, Lin7a, Lipc, Litaf, Lman1, Lonp2, Lpgat1, Lpin2, Lrg1, Lrit1, Lrit2, Lrp1, Lrp5, Lrrc3,
Lsr, Ltbr, Lum, Lurap1l, Lyn, Lysmd3, Lyve1, Mab21l2, Mad2l2, Man1a, Man2a1, Maob, Map2k2, Gckr, Map7d1, Marco, Marf1, Mars1, Masp1, Masp2, Mat1a, Mbl2, Mcc, Mcfd2, Mcm10,
Mctp2, Megf9, Meiob, Mgmt, Mgst1, Mia3, Mical2, Mid1ip1, Mims2, Mip, Mix23, Mlycd, Mmd, Mmp14, Mmp15, Mmp19, Mn1, Mnd1, Mocos, Mocs1, Mocs2, Morf4l1, Morf4l2, Mpnd, Mrap,
Mrc1, Mreg, Mrpl14, Mrpl15, Mrpl52, Msmo1, Msr1, Msrb1, Mtarc2, Mtnr1a, Mttp, Mvb12a, Mxd4, Myo1b, Myo1e, Myrf, N4bp2l1, Naa60, Nab1, Nadk2, Nags, Naprt, Nars2, Ndrg2, Ndst1,
Necab1, Nectin1, Nek6, Nfib, Nfix, Nfkbia, Nfyb, Ninj1, Nipsnap1, Nlrc5, Nlrp12, Nnmt, Nostrin, Npc1, Nploc4, Nqo2, Nr0b2, Nr1h3, Nr1i2, Nr1i3, Nr2f6, Nr5a2, Hrg, Nrn1, Nrxn1,
Nsun2, Nt5dc3, Nudt7, Oaf, Oat, Oaz1, Ociad2, Ogfr, Oit3, Onecut1, Onecut2, Optn, Orm1, Ormdl3, Osbpl1a, Osgin1, Ostn, Otc, Otulin, Oxr1, P2ry4, P4hb, Pacsin3, Palmd, Paox,
Pard3, Parp14, Parp16, Parp9, Pcbd1, Pcdh1, Pcmtd1, Pcsk6, Pcsk9, Pcyox1, Pcyt2, Pdcd4, Pde3b, Pde6c, Pdia5, Pdlim1, Pemt, Perp, Pex13, Pex16, Pex5, Pex6, Pfkfb1, Pfn1, Pglyrp2,
Pgm1, Pgrmc1, Phaf1, Phlda1, Phyh, Pid1, Pigr, Pik3ap1, Pir, Pithd1, Pitpnm2, Pitx3, Pla1a, Pla2g12b, Plbd1, Plbd2, Plcxd2, Plekhb1, Plg, Plin2, Plk3, Plod1, Plpp3, Pltp, Plxnc1,
Pmvk, Pnpla7, Pnpo, Rbp4, Pomp, Pon1, Pon2, Pon3, Ppa1, Ppdpf, Ppib, Ppip5k2, Ppm1a, Ppm1b, Ppm1k, Ppp1r15b, Ppp1r3b, Ppp1r3c, Ppp2r5a, Pprc1, Prdx1, Prdx4, Prdx5, Prg4, Prkar2a,
Prkd3, Proc, Pros1, Proser2, Prox1, Proz, Prpsap1, Prr16, Prxl2c, Psd3, Psen2, Psma1, Psma4, Psma6, Psmb1, Psmb10, Psmb3, Psmb6, Psmb7, Psmb8, Psmd11, Psmd4, Psmd9, Psme1, Psme2,
Pten, Ptges3, Ptms, Ptp4a1, Ptp4a2, Ptprd, Pxdc1, Pxmp2, Pygl, Qdpr, Qpct, Qprt, Qsox1, Rab30, Rab32, Rab43, Rab5if, Rab9, Rack1, Rad23b, Raf1, Ranbp10, Rap2c, Rapgef4, Raph1,
Rarres1, Rarres2, Rassf3, Rbbp4, Rcbtb1, Rcc2, Rcl1, Rdh11, Reep3, Reep6, Rela, Reln, Repin1, Retreg2, Retreg3, Rgn, Rgr, Rhod, Rhou, Rilp, Rmdn2, Rmnd5a, Rnase4, Rnaseh2a, Rnf103,
Rnf125, Rnf141, Zfp36, Rnf144b, Rnf169, Rnf217, Rnf39, Rnf4, Rnf43, Rora, Rpl10, Rpl13a, Rpl18, Rpl3, Rpl30, Rpl36al, Rpl37a, Rpl39, Rpl8, Rpl9, Rplp1, Rplp2, Rpn2, Rps14, Rps18, Rps2,
Rps20, Rps27a, Rps27l, Rps29, Rps3, Rps3a1, Rps4x, Rps5, Rps6, Rps9, Rpsa, Rras, Rrbp1, Rspo3, Rtp3, Rundc3a, Rxra, S100a13, S1pr1, S1pr5, Saa4, Sar1b, Saraf, Sardh, Sds,
Sc5d, Scamp1, Scap, Scarb1, Scarb2, Sco2, Sdc1, Sdc2, Sdhd, Sdr42e1, Sdr9c7, Sebox, Sec14l2, Sec16a, Sec16b, Sec23a, Sec24a, Sec24d, Sec63, Selenoi, Selenoo, Selenop, Selenos, Selenow, Selp,
Sema4g, Sephs2, Serinc5, Serp1, Serpina10, Serpina6, Serpina7, Serpinc1, Serpind1, Serpinf1, Serpinf2, Serping1, Setd1b, Sgf29, Sh3bgrl, Shfl, Shld2, Shmt1, Shpk, Shroom1, Sigmar1, Sirt3, Slc10a1, Slc15a4, Slc15a5,
Slc16a10, Slc17a2, Slc17a4, Slc19a2, Slc1a2, Slc20a2, Slc22a15, Slc25a1, Slc25a13, Slc25a15, Slc25a20, Slc25a22, Slc25a23, Slc25a33, Slc25a47, Slc27a5, Slc29a1, Slc2a9, Slc30a10, Slc31a1, Slc35d1, Slc35d2, SLC35E2B, Slc35g1, Slc38a2,
Slc38a3, Slc38a4, Slc39a14, Slc39a4, Slc40a1, Slc45a3, Slc66a2, Slc6a13, Slc7a2, Slc8b1, SLCO1B3, Slco2a1, Slco2b1, Smad9, Smarcd2, Smim13, Smlr1, Smoc1, Smyd1, Snd1, Sntb1, Snx10, Soat2, Sod1, Sorbs2,
Xdh, Sox5, Sox9, Spart, Spata22, Spc24, Spns1, Spon2, Sppl2a, Sprn, Spryd4, Sptbn2, Sqor, Srp9, Srrm4, St3gal1, St3gal4, St6gal1, St6galnac6, Stab1, Stab2, Stap2, Stard10, Stard13, Stard7,
Stat2, Stat3, Stat5b, Stbd1, Steap3, Steap4, Stim1, Stk11, Stk4, Stom, Strap, Sult1a1, Sult1b1, Sumo3, Sun2, Suox, Surf4, Susd4, Syt1, Taok3, Tapbp, Tapbpl, Tapt1, Tars1, Tbc1d15,
Tbc1d24, Tbc1d2b, Tbx3, Tcirg1, Tcp11l2, Tdo2, Tedc2, Tex2, Tfpi2, Tfr2, Tgfa, Tgfbi, Timcc, Tinagl1, Tirap, Tk1, Tlcd2, Tlcd4, Tle5, Tm4sf4, Tm6sf2, Tm7sf2, Tmbim1, Tmc7, Tmcc1,
Tmed2, Tmed5, Tmem167, Tmem183a, Tmem205, Tmem219, Tmem220, Tmem243, Tmem248, Tmem256, Tmem38b, Tmem50a, Tmem63b, Tmem86b, Tmem97, Tmprss6, Tmt1b, Tmtc2, Tnfaip8l1, Tnfrsf1a, Tnfrsf1b, Tom1l2, Tomm70a, Tor1a, Lcp1,
Tpst1, Tpst2, Trafd1, Trem2, Trh, Trib1, Trib3, Trim14, Trip4, Trp53inp1, Tspan12, Tspan31, Tst, Ttc23, Ttc38, Ttc39b, Ttc39c, Ttpa, Ttr, Tuba1c, Tubb2a, Tubb4a, Tubg1, Tut7, Txndc15,
Txndc5, Txnrd2, Tymp, Ube2g2, Ube2h, Ube2l6, Ufc1, Ugp2, Ulk2, Unc93b1, Ung, Upb1, Upp2, Uqcrq, Urad, Uroc1, Usf2, Usp18, Vipr1, Vkorc1, Vmo1, Vmp1, Vsig4, Vtn, Vwa3b,
Vwce, Wapl, Wbp1l, Wdtc1, Whamm, Wrnip1, Xbp1, Xiap, Xkr9, Yod1, Zbtb7b, Zc3hav1, Zcchc24, Zfand4, Zfand6, Zfhx4, Zfp281, Zfp385a, Zfp598, Zfp652, Zfp750, Zfpm1, ZNF395

Down-regulated or lower (1667):
Herc3, Gpx8, Nkain1, Cnnm2, Arg2, Tbc1d19, Synpo2, Hmgcll1, App, Slco4a1, Pla2g3, Tmem176a, Nudt19, Ca12, Cldn4, Itga1, Pcolce, Smim24, Pbxip1, Hoxa5, Bdh2, Casr, Spata6, Slc39a10, Galnt1,
Spns2, Dlg5, Slc14a2, Vwa2, Parp8, Myo1d, Slc9a2, B3galnt1, Dgkg, Dgkh, Slc9d1, Mme, Whrn, Ccdc170, Glb1l2, Iqgap1, DEFB116, Tril, Spata6l, Plin1, Slc5a8, Pkia, Pdzd2, Shd, Mycbpap,
Map3k7cl, Emp1, Cdkn1c, Cyp19a1, Sv2a, Syt17, CKMT1B, Sh3tc1, Trim13, Kcnj12, Jag1, Pvalb, Scamp2, Plekhb2, Ehd4, Sfxn3, Spire1, Slc12a6, Wnt5a, Fam163a, Bicc1, Scn4b, Adra2b, Slc19a1, Ccdc181,
Paqr5, Cux1, Mogat1, Plxdc2, Hnf1b, Atp5if1, Gprc5c, Mccc1, Tprn, Clic1, Lama1, Spire2, Apbb2, Igf1r, Nphp1, Sugct, Cachd1, Patj, Fzd1, Dnaaf19, Tmem171, Slc34a3, Esrp1, Cdh11, Slc39a13,
Hoxb4, Wasf3, Blnk, Ucp1, Arhgap10, Svep1, Tspan5, Slc52a3, Fads3, Samd10, Slc5a12, Natd1, LOC728743, Fa2h, Ncs1, Speg, Prima1, Igfbp7, Dach1, Slc3a2, Fam217a, Adap1, Myo19, Cdhr2, Cldn16,
Nxph3, Atp6v1c2, Slc43a2, Klhdc7a, Tmem169, Lgals3, Mras, Papss1, Arl3, Krt20, Mdk, Foxc2, Ano3, Asb15, Grb10, Calml3, Retn, Plat, Tbx2, Amn, Crocc, St8sia6, Ybx2, S100a6, Slc13a4,
Srcin1, Sik1, Slc26a7, Sms, Cep15, Ppip5k1, Uap1l1, Arl6ip1, Shisa4, Abr, Ankmy2, Cyp27b1, Slc16a4, Tarm1, Plekhh1, Pip5k1b, Prss8, Atp6v0a4, Fbxo7, Lrrc31, Shisa7, Irak1bp1, Efhd1, Cryz, Lrba,
Vldlr, Stx7, Hemk2, Dnaaf4, Agrn, Tpcn1, Map4k2, Gck, Tmem178, Eid2, Phyhipl, Usp8, Fam151a, Stk32b, Ccdc107, Dnase1, Myo9a, Zpld1, Gas2, Kcns3, St6galnac2, Nipsnap2, Slc5a11, Mpv17l, Dusp15, Tmprss2,
Mrps6, Cbx6, Ebf1, Pepd, Gal3st1, Peds1, Mrtfa, Scel, Arhgef38, Slc22a4, Mcoln3, Hoxc11, Wfdc2, Mep1b, Tsc22d1, Dennd3, Rbbp9, Malrd1, Tead1, Shroom4, Hoxc10, Fuca2, Samd9l, Coro6, Ppp1r1b,
Galns, Sh3bgrl3, Gpx6, Pcdh17, Vil1, Aco2, Asah2, Macroh2a2, REN, Boc, St14, Zfp618, Bbx, Pgam2, Bmp7, Ppm1h, Glb1, Eeig2, Mboat2, Anks6, Phactr1, Aldh1l2, Hsf2bp, Mcm6, Pappa,
Morn2, Dleu7, Sgpp2, Shisa3, Rapsn, Gramd1b, Ccser1, Tulp3, Cys1, Spint1, Agap1, Rab11fip3, Iqce, Hoxb5, Sap30, Lmx1b, Hexb, Spmip3, Lgals12, Bmp4, Dctn1, Ttc12, Adhfe1, Ano6, Sox4,
Plscr2, Slc51a, Muc1, Perm1, Fbxo16, Tnfsf10, Maf, Ptger3, Syt14, Idh3g, Golm2, Prcp, Npdc1, Hoxa6, S100a11, Phldb1, Asxl3, Zfp711, Drosha, Abhd14a, Grip1, Cfap119, Nhlrc4, Galnt14, Lypd2,
Caps2, Bmp6, Agpat1, Xpr1, Trpv4, Cbl, Slc7a7, Nyap1, Lrpap1, Igsf11, Csrp1, Limch1, Foxi1, Hoxd3, Nbea, Lzts3, Cckar, Myo3b, Fut8, Sim2, Kctd12, Aqp1, Med14, Mtmr12, Tspan8,
Rhcg, Cd63, Ift57, Hoxc6, Ltbp3, Lrrc66, Asb9, Zkscan8, Rsph9, Cldn19, Ubiad1, Vsig10, Sirpa, Vgll3, Sncg, Slc4a11, Septin11, Slc22a7, Bex4, Fnbp1l, Mep1a, Trim35, Arhgef17, Pakap, Robo3,
Acss1, Slc6a19, Neurl4, Cdkn2b, Slc5a2, Fzd4, Cidec, Crb2, Gga2, D630045J12Rik, Rnf24, Ralb, Fxyd4, Mtmr11, Serpinh1, Amdhd2, Slc34a1, Marchf9, Ldhb, Olfm4, Rhov, Gria3, Polr3e, Nxpe3, Ddo,
Cyp24a1, Rps6ka3, Psat1, Acta2, Dennd1a, Sytl2, Cspp1, Vstm2a, Prkd1, Gm2a, Krt5, Ahcyl2, Rab11fip5, Vegfa, Artn, Ttc28, Ano9, Klhl3, Tbc1d1, Pgap6, Gprc5b, Cotl1, Gcnt1, Ugt3a1, Lurap1,
Ctbp2, Hoxc9, Slc23a3, Srek1, Spp1, Cfap69, Usp11, Kcnc3, Chst11, Abcg2, Snx8, Lrrc52, Trim44, Bcl7a, Clrn3, Ppp1r1a, Auts2, Stx3, Kcnq1, Fam107a, Hscb, Slc41a1, Slc1a4, Apela, Osbpl3,
Card10, Ca2, Thbs1, Ptpru, Hoxb6, Ndrg1, Slc1a5, Dipk1b, A4galt, Slc27a1, Lmo4, Hs6st2, Cpne4, Ehf, Fus, Sema4d, Marchf10, Slc22a6, Hao2, Kazn, Hoxc4, Fgf9, Rgs11, Pyroxd2, Smim5,
Dtx3, Ankrd24, Sod3, Foxc1, Glod5, Flrt3, Lpl, Ildr1, Slc5a1, Six4, Slc16a14, Cfd, Nenf, Zfp185, Nphp4, Arhgap24, Tmem174, Rab11fip4, Daam2, Myom2, G6pc3, Armc12, Prkar2b, Acot9, Slc12a3,
Slc5a3, Fbxo40, Wnt11, Kctd17, Fabp4, Tmbim4, Susd2, Sema3c, Adipoq, Mpp1, Kif20b, Tinag, Arhgef28, Trak2, Hdac1, Bcl2l14, Myof, Ccdc88c, Zmiz1, Slc18a1, Gpr160, Sptlc2, Galc, Map3k9, Dnal4, Reep5,
Ivns1abp, Dnah12, Tnn, Trps1, Rab34, Sestd1, Il10rb, Pcgf2, Mtrex, Cavin3, Slit2, Pkd2, C1qtnf3, Hdac6, Zbed3, Colgalt2, Lrrc19, Prdm16, Itga6, Sufu, Trio, Mroh7, Src, Ramp3, Htra1,
Ezh1, Gnaz, Hoxa7, B3gnt7, Gss, Napsa, Syne4, Arrdc1, Enah, Atp6v0c, Pacc1, Wwtr1, Kcnj15, Spsb4, Krt80, Kcnc2, Rhoq, A4gnt, Atp11a, Nphs2, Esrra, Rap1gap2, Nfat5, Galk2, Agps,
Pfn2, Nrxn2, Ahi1, Crtap, Marveld3, Ifnlr1, Arhgap1, Cox6a2, Irx3, Usp54, Cndp2, Meox1, Frzb, Aoc3, Tbx10, Slc18b1, Plscr4, Clstn1, Ppp1r9a, Piezo1, Myl9, Klhdc8a, Osr2, Tnfrsf21, Map7,
Itgav, Col4a5, Pou3f3, Tbxas1, Clip2, Rrad, Syn3, Pde8b, Ntn4, Wdr19, Tbc1d13, Pkm, Bspry, Xylb, Vps8, Tmem150c, Wnk1, Mpped2, Slc6a15, Hoxa3, Tmem207, Casz1, Thra, Clic5, Slc4a1,
Cldn8, Nf2, Nexmif, Ampd3, Lama5, Mterf2, Oxsr1, Enpp5, Ugt8a, Sdk1, Sall2, Hcar1, Rgl1, Ush1c, Arl2bp, Slc26a1, Slc29a3, Sptbn1, Tmem213, Soat1, Clcn5, Fam20b, Etv6, Snx1, Pitx2,
Cdc42se1, Fmo1, Idh2, Phc1, Myh11, Atp6v1b2, Loxl1, Gnpda1, Arhgap18, Gipc2, Nceh1, Slc30a2, Slc7a8, Tanc1, Ptdss2, RABL2B, Stk39, Gyg1, Slc22a2, Stxbp2, Umod, Cpe, Pigh, Tmem45b, Ctnnal1,
Jam3, Scnn1a, Ift22, Gnai1, Dzip1, Itgb6, Spa17, Slc2a12, Spink1, Itga3, Upk3a, Slc8a1, Cndp1, Erich4, Bckdk, Nccrp1, Dync2li1, Emcn, Myo5c, Arpin, Cd34, Trp53bp1, Ppt1, Ros1, Slc7a9,
Atp2a3, Tmed8, Ier3, Plekha1, Guca2b, Prr5, Tmem238l, Kcng1, Vwa1, Tet2, Espn, Kank4, Mapk8ip1, Hoxd4, Slc22a13, Slc25a19, Myoc, Trpc1, Slc12a2, Tmem175, Rhpn1, Rap1gap, Tmem65, G6pdx, Nalf2,
Tmtc1, Dock9, Frem2, Synpo, Upk1a, Tfap2b, Gng12, Cfap36, Col15a1, Endod1, Wwc2, Ripor1, Taf9b, Dao, Hoxb9, St3gal6, Ddr1, Renbp, Hnf4g, Lrrcc1, Aldoa, Cenpe, Cryab, Cyp2s1, Gdf11,
Ahnak, Ntn1, Rasl12, Tmem9, Ttll10, Sox13, Phgdh, Nqo1, Nol3, Eps8l3, Rgcc, Slx4, Fam110d, Ptpro, Cd200, Gng4, Fundc2, L1cam, Col1a2, Epdr1, Sbspon, Pip4k2c, Eya2, Cacnb4, Igfbp3,
Grina, Wdr72, Slc25a35, TP53BP2, Pmepa1, Pi4ka, Ocrl, Cela1, Tmigd1, Elf3, Evpl, Gata3, Prag1, Cldn7, Inava, Stxbp5l, Sall3, Chst3, Pdlim2, Tns1, Rps6ka6, Kcnk1, Oxct1, Prob1, Nr2f2,
Slc16a13, Mlec, Asb11, Agbl5, Atp6v0e2, Plet1, Cln6, Flrt1, Ptpdc1, Col4a2, Dnajc13, Fmnl1, Atp6v1b1, Pdzk1, Kctd14, Zfp704, Scg5, Igsf9, Ascc1, Dmtn, Abcc4, Aspa, Rgs6, Snx29, Gpx3,
Def6, Ptma, Cers6, Vdr, Rtn4r, Tsc22d4, Ptk7, Itpr1, Mat2a, Tes, Adamts16, Far1, Syde1, Nck2, Tctn2, Calml4, Ezr, Tln2, Adora2b, Pth1r, Lgmn, Col4a6, Bbs2, Npy, Wnk4,
Myl1, Adig, Lztr1, Cxcl16, Lrp2, Scnn1g, Sri, Ltbp1, Slc4a9, Ttc8, Slc60a1, Lmtk2, Ywhaz, Fuca1, Ninl, Mfge8, B3galt5, Atp1b1, Mgst3, Nupr1, Atp6v1a, Ca9, Tmem52, Tesc, Pdk3,
Kmt5c, Bbs7, Slc4a4, Mogat2, Greb1l, Gjb6, Gadd45a, Xpnpep2, Tmem231, Ksr2, Pard6b, Glis1, Glis3, Hoxc8, Slc3a1, Celsr2, Tmem52b, Polr3h, Pls1, Plekha7, Plcg2, Fhod3, Slc17a3, Hmgn2, Ror2,
Tspan1, Ak5, Wdr35, Erich6b, Pigq, Pbx1, Ptpn13, Lpar3, Cenpb, Xpnpep1, Cpm, Abca13, Sh3bp4, Nherf4, Map3k15, Hoxa11, Fam81a, Depdc1b, 4933427D14Rik, Bicdl1, Bnc2, Matn2, Slc6a8, Cldn2, Gmpr,
Fat2, Zfp503, Hps5, Crim1, Sfrp1, Sema3b, Rab5c, Misp, Guca2a, Kcne1, Hoxb8, Cyp4b1, Zdhhc1, Cacna1h, Aldh1a3, Spon1, Mast2, Khsrp, Galnt3, Arhgap32, Id4, Wt1, Tacstd2, Uaca, Foxd1,
Fxyd2, Ckb, Ackr3, Syne2, Slc44a4, Prr15l, Def8, Bltp2, Sel1l3, Pfkp, Osbpl8, Aif1l, Rhbdf1, Myo6, Atxn7l2, Tagln2, Gk5, Snx31, Bsnd, Zmiz2, 4833439L19Rik, Slc7a6, Epb41l3, Slc26a4, Zeb2,
Pdxp, Prnp, Il15, Rbm5, Fmn1, Rere, Baiap3, Selenom, Ppp3cc, Mvb12b, Dusp18, Mgp, Eddm3b, Bcl11b, Ppic, Lamb1, Dab2, Apeh, Cryl1, Pclo, Kcnj10, KIAA1614, Adgrl1, Aebp1, Prkcd,
Slc35f2, Bend5, Slc1a1, Clip4, Lad1, Ntng1, Nmrk1, Higd1c, ZNF7, Hoxd8, Zfp827, Magi2, Adam15, Ralgapa1, Ybx1, Slain1, Chd3, Ptger1, Slc13a2, Pgap3, Esrrg, Prdm5, Ctxn3, Msn, Jag2,
Palm, Palm3, Slc6a18, Tmem252, Nucb2, Rapgef3, Corin, Tmem176b, Sptlc3, Elovl7, Spry2, Cav1, Scoc, Mapk4, Arhgap27, Setbp1, Vill, Prom1, Timm17a, Smpdl3a, Penk, Bcam, Kbtbd11, Slc9a3, Mapt,
Megf8, Ift88, Rbm11, Trpv5, Cspg4, Msantd3, Cd36, Trpv6, Sult2b1, Ncoa7, Cldn10, Tspan3, Kansl1l, Mtor, Smim1, Aqp2, Mboat1, Smtn, Hepacam2, Col27a1, Steap1, Rogdi, Sim1, Limk2, Rrh,
Otop1, Galnt11, Arhgap22, Pmm1, Abcc1, Plekhm2, Irx1, Tcn2, Trpm6, Pgpep1, Sema3g, Tex9, Slc36a2, Fancd2os, Prkag3, Tpbg, Acox3, Erich2, Msi2, Emx1, Chst8, Tshr, Fhl1, Pkhd1, Tmem229a,
Ppp1r26, Itgb8, Arl8a, Acsm3, Miga1, B3gat2, Ubxn2b, Folr1, Galnt18, Slc5a9, Sostdc1, Ccser2, Manba, Tle3, Pdgfra, Castor2, Zfp641, Caprin2, Tmem87a, Angpt2, Tmem116, Eml5, Myo7b, Syngr1, Tmem182,
Kcnt1, Mtcl1, Myo5a, Kcnj16, Hmx2, Plau, Tmem50b, Dlst, Morn4, Slc35f3, Fibin, Rab6b, Ttc22, Vps37d, Ints6l, Slc17a1, Slc28a1, Epb41l1, Nbl1, Meox2, Arnt2, Plgrkt, Cpeb1, Mllt11, Col4a1, Fabp3,
Hps3, Zfp579, Slc35f1, Steap2, Nbeal2, B9d1, Wls, Rab27a, Tmem144, Aoah, Iqsec2, Osbpl10, Rflnb, Aqp3, Cwh43, Sh3tc2, Zmynd10, Rrm2b, Slc25a4, Cdk16, Emx2, Nox4, Ank3, F2rl1, Zbtb47,
Micu3, Gls, Slc51b, Tpk1, Spag5, Epcam, Snn, Slc13a1, Slc16a9, Insl6, Zc2hc1a, Myo5b, Rdh12, Ankib1, Dbn1, Ccnd1, Pygb, Mark2, Add1, Sptssb, Adcy6, Ccdc34, Rufy2, Cav2, Gys1,
Folh1, Cfap52, Slc23a2, Trabd2b, Prss35, Kifap3, Fzd2, Scnn1b, Erlin2, Ajuba, Aqp6, DYNLT2, Cep162, Srgap3, Lrrc1, Tmem26, Hk1, Tlcd5, Lamc2, Fermt1, Scube3, Pfkm, Osbpl5, Sh3gl2, Psca,
Inpp5j, Treh, Atp4a, Il17re, Usp53, Idh3a, Bcat1, Calb1, Arl2, Lrrc8d, Gab2, Arrb1, Zmynd8, Nhsl2, Gabbr1, Slc6a20b, Eps8, St6galnac5, Triqk, Adgrg1, Vdac1, Rnf212b, Slc22a17, Acot6, Rragd,
Trdn, Slc14a1, Podxl, Vamp1, Tmem139, Pde7a, Cubn, Cltrn, Cystm1, Vti1a, Ankrd10, Chd6, Slc9a8, Ldaf1, Mast4, Rcan3, Me3, Ap1m2, Enpp6, Usp20, Grk3, Kcnh2, Glb1l, Tab1, Vamp2,
Smcp, Dip2a, Gata2, Sfrp2, Fam171a1, Rhoc, Ankrd65, Aplnr, Erbb2, Acyp2, Nus1, Gas6, Sypl2, Avpr2, Jarid2, Chst7, Cpeb3, Dpep1, Adgra2, Acvr1b, Tnfaip8, Smarca2, Degs2, Egf, Kcnip2,
Mcrs1, Ldhd, Sorl1, Ebf4, Pdzrn3, Cit, Vps29, Satb2, Chrna4, Arid3a, Egfl6, Plxna1, Evc, Cacnb3, Gipc1, Abca4, Tctn1, Ankrd34b, Gna14, Lamc1, Stxbp4, Oxgr1, Sec14l1, Rnf181, Dst,
Mturn, Mgat4a, Sun1, Cx3cl1, Pdpn, Npnt, Zfp697, Acy3, Atp6v1g3, Kcnd3, B3galt2, Slc44a2, Afap1, Pax8, Nkx3-1, Spink8, Pde4c, Pou6f1, Ppp1r16b, Hoxc5, Cyfip2, Specc1, Phkb, Prom2, Pak1,
Prkcz, Gper1, Dzip1l, Tbc1d22b, Exoc3l4, Gpr179, Ccdc68, Slitrk6, Tfcp2, Gsn, Nme7, Cgref1, Zfp462, Rab3ip, Cds1, Akr1a1, Kitl, Gpr137b, Rnf208, Gpm6a, Afap1l1, Alpl, Aqp4, Pde1a, P3h2,
Pdss1, Tmem86a, Myo15b, Hoxb7, Baiap2l2, Ffar3, Fras1, Etv1, Cda, Trim63, Mcur1, Tpd52, B4galnt3, Tspan14, Katnb1, Tchh, Ptpn14, Ctdspl, Lrp11, Pdha1, Edn3, Cadm4, Ogdh, Clcn3, Efcab12,
Adissp, Klhl14, Phactr2, Pdzk1ip1, Kidins220, Esrrb, Ano5, Phldb2, Adamts15, Cuedc1, Adrb2, Fgd1, Slc2a4, Ptpn18, Cdhr5, Ubxn10, Macrod2, Plp2, Arhgef2, Ggt1, Pter, Insrr, Cyba, Kif27, Alx1,
Pcsk5, Veph1, Slc35b4, Wnt7b, Ehd1, Slco4c1, Nes, Cdkl1, Card14, Plekhd1, Lhx1, Ptgfr, Krt15, Miox, Fam184a, Sp5, Epn3, Kl, Hmgn3, Npl, Cabcoco1, Kctd1, Neurl1a, Large2, Hoxa10,
Aacs, Afap1l2, Slc7a13, Actg1, Ptgir, Sipa1l1, Odc1, Skida1, Mok, Smo, Cdh16, Tanc2, Sema5a, Arsb, Cd24a, Mecom, Lama3, Pax2, Calm3, Prdx5, Cfap65, Osbpl6, Hoxd9, Stox2, C1qtnf12,
Dkk2, Hoxd11, Mindy2, Fmo2, Bex3, Neurl1b, Dab2ip, Rdh16, Tchhl1, Pdgfb, Tmem8b, Plcl1, Eif4g3, Mid2, Snx6, Map10, Usp43, Timp3, Nuak2, Krt222, Lynx1, Abracl, Tenm4, Aktip, Ehd2,
Abcc5, Angpt1, Mgat3, Tfcp2l1, Rnf183, Shisa5, Tyw3, Lamtor5, Spns3, Mrc2, Mapre2, Frmpd1, Prr35, C2cd5, Ipcef1, Dnajc12, Trim7, Fbln5, Ankrd13c, Kdf1, Irx5, Scamp5, Lgals1, Hspa12a, Ccdc85a,
Gulp1, Cgnl1, Snx7, St8sia1, Ggct, Fbxo44, Eef1akmt3, Cul9, Slc15a2, Cd164l2, Tcaf1, Slc13a3, Ppp1r9b, Ppt2, Akr1b1, Rassf10, Cpd, Shroom3, Slc39a5, Npy1r, Frk, Arhgef16, Klhdc9, Rtl5, Chpt1,
Arl6, Col4a4, Stard8, Cttnbp2, Slc22a8, Gnpda2, Lrrc8b, Pdgfrb, Glis2, Slc67a1, Thbs4, Lep, Cnksr1, Chchd6, Kif12, Wscd2, P2rx1, Fbxl2, Pcbp3, Ovol1, Cers5, Ace2, Kifc3, Kcnj13, Agtrap,
Ccdc6, Cep126, Atp1b2, Ptges, Adm2, Thsd7a, Krt7, Parm1, Kdg4, Sec14l3, Xylt1, Foxred2, Fut9, Plekha6, Tns3, Nxph4, Tox3, Mapk13, Blvra, Mcf2l, Tmem72, Ankrd29, Cytip, Srsf11, Nabp1,
Hoxd10, Ift122, Irx2, Cyp1b1, Nhs, Bbs1, P2rx5, Necap2, Slc19a3, Mymx, Tnk1, Igfbp5, Rimkla, Tln1, Eogt, Aqp7, Tmed6, Cdr2, Muc20, Pgd, Trip10, Fcamr, Phlda2, Pfn3, Slc12a1,
Nedd9, Cited2, Gatm, Lctl, Kcnj1, Mycbp2, Rars2, Fgfbp1, Cidea, Hykk, Gp2, Hspg2, Add3, Hus1, Pik3r3, S100g, Cdsn, Crispld2, Lrrk2, Hsd11b2, Scin, Evc2, Prps2, Thnsl2, Gnb5,
Cc2d2a, Sdr39u1, Ace, Csrp2, Susd3, Leng8, Rab3il1, Col4a3, Syngap1, Drc10, Lrrn1, Slc25a36, Ca5b, Meis2, Lratd2, Gltp, Unc119b, Lmo7, Vdac2, Cpt1b, Tspan13, Lypd6b, Pfn4, Mfap3l, Slco3a1,
Ranbp3l, Pear1, Stra6, Ak1, Oaz2, Slc4a8, Ca4, Atp1a1, Ogn, Hhatl, Smtnl2, Hoxb2, Tmem106a, Plod2
